Organism: Homo sapiens
Source: Enrichr library LINCS L1000 Chem Pert
Set type: genes differentially expressed after treatment with a drug or compound
Resource: https://clue.io/

Up-regulated or higher (38):
AAGAB, ABHD2, ALDOB, APRT, ASPN, ATP9A, BNC2, CASKIN2, CBL, CD81, CLN3, DMAC2, DNAJC9, EP300, ERAP1, ERBB3, ERGIC3, FH, GBE1, HSPH1, KLHL27, KRIT1, LOXL1, MBNL2, MCOLN1,
MELK, POLD4, PTBP2, PTK2B, PTPN21, RAB11FIP2, RBMS1, RECK, SGF29, SMC1A, SOX11, SYNGR3, ZNF365

Down-regulated or lower (44):
- AKIRIN2-AS1
- AKR1A1 (aldo-keto reductase family 1 member A1)
- ALDH7A1 (aldehyde dehydrogenase 7 family member A1)
- APLNR (apelin receptor)
- ARSD (arylsulfatase D)
- ASMT (acetylserotonin O-methyltransferase)
- ATG3 (autophagy related 3)
- ATP2B1 (ATPase plasma membrane Ca2+ transporting 1)
- ATXN10 (ataxin 10)
- CA4 (carbonic anhydrase 4)
- CACNB1 (calcium voltage-gated channel auxiliary subunit beta 1)
- CACNG4 (calcium voltage-gated channel auxiliary subunit gamma 4)
- CAPN10 (calpain 10)
- CARMIL1 (capping protein regulator and myosin 1 linker 1)
- CCDC15 (coiled-coil domain containing 15)
- CDH6 (cadherin 6)
- CHERP (calcium homeostasis endoplasmic reticulum protein)
- DECR2 (2,4-dienoyl-CoA reductase 2)
- DHRS7 (dehydrogenase/reductase 7)
- DKK3 (dickkopf Wnt signaling pathway inhibitor 3)
- DPF2 (double PHD fingers 2)
- DPT (dermatopontin)
- DTX2 (deltex E3 ubiquitin ligase 2)
- EPS8L1 (EPS8 signaling adaptor L1)
- FCGR2C (Fc gamma receptor IIc (gene/pseudogene))
- FFAR2 (free fatty acid receptor 2)
- HTR5A (5-hydroxytryptamine receptor 5A)
- IDH3A (isocitrate dehydrogenase (NAD(+)) 3 catalytic subunit alpha)
- IFT74 (intraflagellar transport 74)
- ITPR1 (inositol 1,4,5-trisphosphate receptor type 1)
- LHFPL6 (LHFPL tetraspan subfamily member 6)
- MTCL1 (microtubule crosslinking factor 1)
- NOP14-AS1 (NOP14 antisense RNA 1)
- OR10J1 (olfactory receptor family 10 subfamily J member 1)
- P2RY14 (purinergic receptor P2Y14)
- PHYHIP (phytanoyl-CoA 2-hydroxylase interacting protein)
- RADX (RPA1 related single stranded DNA binding protein, X-linked)
- RBCK1 (RANBP2-type and C3HC4-type zinc finger containing 1)
- SPAG7 (sperm associated antigen 7)
- ZNF783 (zinc finger protein 783)
- ZSCAN5A (zinc finger and SCAN domain containing 5A)
- ZSWIM1 (zinc finger SWIM-type containing 1)
- ZWILCH (zwilch kinetochore protein)
- ZWINT (ZW10 interacting kinetochore protein)

Gene set: CPC017 HEPG2 6H-mdm2 inhibitor-10.0
